Organism: Homo sapiens
Source: DSigDB
Evidence: expression signature from Connectivity Map microarrays

Down in PC3 cells (2):
GNL3L, ZNF652

Compound: carisoprodol
